Organism: Homo sapiens
Source: Enrichr library RummaGEO DrugPerturbations 2025
Set type: genes differentially expressed after treatment with a drug or compound
Resource: https://rummageo.com/

Up-regulated or higher (467):
AADAC, ABCC2, ABI2, ACBD3, ACLY, ACSL1, ACTRT3, ADAM15, ADAM9, ADD2, ADH1C, ADSS1, AK7, AKR1B10, ALDH1A3, ALDH2, ALDH5A1, ALDOC, AMOTL2, APOL6, ARF6, ARHGDIB, ARMCX5, ASPH, ASPM,
ATAD2, ATP13A2, ATP2B4, BAIAP2L1, BCAT1, BCKDK, BCL11B, BIRC3, BIRC7, BLM, BLMH, BMERB1, BNIP3, BSG, BTG1, BUB1, C1QL1, C1S, C2orf72, C5orf63, CAMK2D, CAPN2, CARD14, CASP3, CASP9,
CAVIN2, CCDC127, CCDC33, CCDC80, CCDC88C, CCNA2, CCNB2, CCND1, CCNF, CCNYL1, CD24, CD46, CD55, CDC20, CDK20, CEP170, CEP55, CES1, CFAP263, CFAP300, CHKA, CHSY3, CITED4, CKAP4, CLCA2,
CLU, CNTN1, COL16A1, COL5A2, CORO2A, CPAP, CRABP2, CRAT, CTHRC1, CTNNA1, CTSB, CTTN, CYB5A, CYP1B1, CYP2U1, CYP4F11, DCTD, DDHD1, DLL3, DSCAM, DUSP2, DYRK2, DYRK3, EEIG1, EFEMP1,
EFHD2, EFNB1, EGFL7, EHF, ELF3, ELP2, EML4, ENAH, ENO2, EPB41, EPHA2, EPHB2, ERCC2, ERO1A, ERVMER34-1, ESR1, ETS2, ETV4, EVA1A, EXO1, EXT1, FAM184A, FANCI, FBLN1, FBLN2,
FBXO17, FBXO34, FERMT2, FGF19, FGFR4, FOXJ1, FSTL1, FUCA1, FUT8, G6PC3, GALNT1, GATA2, GFPT1, GJA1, GLB1L2, GLI2, GLMN, GLYATL2, GM2A, GMPR, GNB4, GNE, GNG2, GNPDA1, GOLGB1,
GPCPD1, GPR162, GPR27, GPRASP1, GRAMD4, GRB14, GRHL1, GSTA4, GSTM3, GULP1, GYS1, HADH, HAS3, HAUS6, HDLBP, HHEX, HIF1A, HINT3, HJURP, HLA-B, HMGA1, HMGB2, HMGB3, HMGCLL1, HORMAD1,
HSP90AB1, HSP90B1, HSPA2, ICE1, ID1, IFITM1, IFNLR1, IGF2BP3, IGFBP3, IGHMBP2, IL1RN, IL20RA, ILRUN, IPO9, IRF2, ITGA5, ITGB6, JADE2, JAK1, JKAMP, KANK1, KCNC4, KCNH4, KCNJ4, KCNK15,
KCNS3, KDM1A, KDM5B, KHDC1L, KIAA0930, KIF14, KIF20A, KIF23, KIF2C, KLHL12, KLK6, KNTC1, KPNA2, KPNA7, KRT7, KRT75, KTN1, KYNU, LHX2, LMNA, LOC112694756, LOXL2, LPAR6, LRATD1, LRIG1,
LRIG3, LRP1B, LRP3, LRR1, LRRC32, LRRC61, LSM14B, LSR, LTBP3, LY6D, MACIR, MAD2L1, MAGEA9B, MAL2, MAP4K5, MAPRE2, MARCKSL1, MARCO, MBOAT1, MCOLN3, MCTP1, MED30, MEF2A, MFAP2, MFHAS1,
MINDY4, MLH3, MOCOS, MOXD1, MPP2, MSLN, MTARC1, MTARC2, MTBP, MTCH1, MUC20, MUC4, MUSK, NADSYN1, NAGA, NAP1L2, NCS1, NDC80, NDRG1, NECTIN3, NEIL3, NIBAN2, NIPAL4, NKD2, NKX2-8,
NPDC1, NPR1, NSD3, NSMF, NUCKS1, NUDT4, NUMB, OLR1, OPLAH, OPN3, OXCT1, PADI2, PADI3, PAPSS2, PARP1, PBX1, PCDHB16, PCNX1, PCNX4, PELI2, PFN2, PHGDH, PIM3, PITX1, PKN2,
PLAAT1, PLAG1, PLAGL1, PLBD1, PLCD3, PLEKHA6, PNPLA3, PODXL, PPARD, PPFIA1, PPP1R15B, PRC1, PRSS8, PRTG, PRTN3, PSIP1, PTAFR, PTK2, PTPRK, PTPRQ, PTPRS, RAB4A, RAD21, RAI14, RAMP1,
RASL11B, RBBP6, RCC1, RCC2, RCN3, REPIN1, RFX3, RGS2, RHOBTB1, RHOBTB3, RIBC2, RMND5A, RNPEP, RO60, ROCK2, RPRD1A, RPS6KA1, RTN4, SACK1A, SAMD12, SARAF, SATB1, SAV1, SCARB1, SDHA,
SDR16C5, SEC63, SEMA4B, SERPINB4, SESN3, SESTD1, SGK1, SH2D2A, SH3TC2, SIPA1, SLC12A7, SLC12A8, SLC25A29, SLC25A37, SLC25A4, SLC28A1, SLC2A1, SLC39A6, SLC41A1, SLC46A1, SLC4A7, SLC6A6, SLC7A2, SLCO4A1, SLFN11,
SMARCA5, SMCHD1, SMIM10L2B, SOX13, SOX4, SPAG5, SPARC, SPATA18, SPEG, SPTSSA, SPTSSB, SQLE, SRRM1, STAT3, STBD1, STEAP4, STING1, STK39, STOM, SYNGR3, SYNJ2, SYTL2, TAC4, TANC1, TAOK3,
TBC1D31, TC2N, TCHH, TCOF1, TDRKH, TENM3, TESMIN, TGFBI, TGIF1, THBD, THEM4, TIMP3, TINCR, TJP3, TK1, TMEM123, TMEM231, TMEM65, TNFAIP2, TNFRSF21, TNIP1, TOB1, TOP2A, TP53I11, TPRG1,
TPRN, TPX2, TRAPPC11, TRIM38, TRIP13, TSLP, TSPAN12, TTC39B, TTC9, TTK, TUBB4B, TWIST2, UBE2G1, UCP2, UNC45A, USP14, USP25, USP32, USP48, VAMP3, VASN, VAX1, WDHD1, WNT4, WNT7B,
WWC2, XK, YES1, YTHDF2, ZIC1, ZMYM4, ZNF239, ZNF281, ZNF318, ZNF397, ZNF518B, ZNF572, ZNF687, ZNF704, ZNF71, ZNF761, ZSCAN30

Down-regulated or lower (999):
AAR2, ABCA5, ABCF1, ABCF2, ABCG2, ABI1, ABT1, ACAD8, ACADVL, ACCS, ACOT9, ACP2, ACP3, ADAM22, ADAMTS20, ADAMTS6, ADAT1, ADGRA3, ADGRG6, ADGRL3, ADIRF, AFAP1L2, AGAP6, AGAP9, AGO4,
AGTPBP1, AJUBA, AKAP9, ALG10B, ALG13, ALG9, ALKBH8, AMIGO2, ANGEL2, ANKH, ANKIB1, ANKRD2, ANO6, ANXA8L1, ANXA9, AP1M1, AP1M2, AP4B1, AP4E1, APBB2, APLP2, APMAP, APOL2, APP, ARCN1,
ARFGAP2, ARFIP2, ARGLU1, ARHGAP1, ARHGAP18, ARHGAP21, ARHGAP45, ARID4B, ARRDC4, ASB13, ASIC1, ASL, ATAT1, ATF7IP2, ATG13, ATG4A, ATM, ATOX1, ATP6V0A2, ATP6V0D1, ATP8A1, B3GAT3, BACE1, BBOX1, BBS9,
BCL7B, BET1L, BIVM, BLZF1, BNC1, BORCS5, BORCS7, BRCC3, BRD10, BSDC1, BTAF1, BTBD10, BTN2A1, C12orf75, C15orf40, C18orf32, C19orf47, C1orf210, C1QTNF4, C2CD2L, C3orf62, CALM3, CAMK1D, CAPRIN2, CARMIL1,
CARS1, CAV2, CCDC137, CCDC169, CCDC169-SOHLH2, CCDC40, CCDC9B, CCND2, CCNDBP1, CCP110, CD109, CD248, CD274, CD2BP2, CD300A, CD40, CDK5, CDKN2A, CDKN2B, CDKN2C, CENATAC, CEP164, CES2, CFAP251, CFAP68,
CFHR4, CHD9, CHMP1B, CHPF, CHPF2, CHRNA5, CHST15, CHUK, CIAO1, CIRBP, CLCN5, CLDN15, CLDN2, CLDN7, CLIP4, CLK4, CLTB, CLYBL, CMC4, CNGA4, CNTNAP3B, COBLL1, COG8, COL5A3, COMMD4,
COMMD5, COPS7A, COQ4, CPA4, CPED1, CPNE8, CPT2, CRCP, CREB5, CREBL2, CREBZF, CREG1, CRIP2, CRK, CSGALNACT2, CTDSP1, CTDSPL, CTIF, CTNNAL1, CTR9, CTTNBP2NL, CUEDC1, CUL4B, CXXC1, CYB561A3,
CYB561D1, CYBA, CYBRD1, CYFIP1, CYLD, CYTH3, DARS2, DBNDD2, DBNL, DCLRE1C, DCPS, DCTN5, DDB2, DDX19B, DDX42, DDX49, DEAF1, DECR1, DENND2C, DEPTOR, DGCR8, DGLUCY, DHFR, DHFR2, DHX34,
DIAPH2, DKK3, DLC1, DLGAP3, DMAC1, DMAP1, DMRTA1, DMTF1, DMTN, DNAJB12, DNAJB2, DNAJC14, DNAJC22, DNAJC24, DNASE2, DNLZ, DNM1L, DNM3, DNTTIP1, DOP1A, DPAGT1, DPH2, DPH6, DPM2, DSG3,
DUS3L, DYM, DYNC1LI2, DYNC2H1, DYNLRB1, E2F4, ECHDC2, EDARADD, EDDM13, EDIL3, EFHC1, EIF1AD, EIF2B1, EIF3F, EIF4G2, ELAC2, ELL3, ELOF1, ENC1, ENDOV, ENHO, EOGT, EPB41L2, EPC1, EPM2AIP1,
EPS8L2, ERC2, ERCC3, ERCC5, ERCC6, ERMP1, ERV3-1, ERVK3-1, ESYT1, EVI2B, EXOC7, EXOG, EXT2, EXTL2, EYA1, F2R, F2RL1, FAAH2, FAF2, FAM171A1, FAM177A1, FAM219A, FAM219B, FAM227B, FAM234B,
FAM50B, FAR1, FAT4, FBH1, FBXO38, FBXO9, FDXACB1, FERRY3, FGD4, FGF1, FGFR2, FKBP10, FLOT2, FLVCR1, FMNL3, FOXL2, FOXO4, FOXR2, FREY1, FRRS1, FTO, FTSJ3, FUBP3, FYRD1, GABARAP,
GABPA, GABRA3, GALK2, GALNT10, GALNT14, GAS6, GATAD1, GATD3, GDAP1, GDAP2, GGACT, GLDN, GLI4, GLTPD2, GLUL, GNAI2, GNL1, GOLGA7B, GOLGA8B, GOSR2, GPAA1, GPD1L, GPHN, GPR87, GPRC5C,
GPS2, GRAMD1C, GRB10, GRK3, GRTP1, GSDMB, GSDME, GSTO2, GTPBP4, GXYLT2, H1-4, H2AC11, H2AC6, H2AX, H2BC15, H2BC5, H3C7, H4C15, HACD1, HAPLN3, HCAR2, HDGFL1, HEATR1, HEATR5B, HEMK1,
HENMT1, HFE, HFM1, HLA-F, HLCS, HMGN5, HNRNPAB, HNRNPH1, HNRNPH2, HPX, HRAS, HS3ST5, HSPB1, HTR7, HYCC1, HYLS1, IARS1, IFIT1, IFIT2, IFITM3, IFT20, IL18BP, ILK, INAFM2, ING4,
INO80E, INPP5K, INSC, INSR, INTS9, IPPK, IRAK1, IRX4, ITFG2, ITGB8, ITM2C, IZUMO1R, JADE3, JAG1, JHY, KANSL1, KAT2B, KBTBD2, KCNE2, KCTD12, KCTD15, KCTD2, KCTD3, KDM4C, KHDRBS3,
KIF20B, KLF4, KLF6, KLF8, KLHDC8B, KMT5B, KRIT1, KRT5, KRT80, LAMTOR1, LAMTOR3, LANCL2, LARP4B, LBHD1, LEPROT, LHFPL6, LIAT1, LIMK2, LLPH, LMAN2, LMBRD1, LMX1B, LONP1, LONP2, LRIF1,
LRRC7, LSAMP, LSM14A, LZTS1, LZTS3, MAGEA12, MAGEA2, MAGEA2B, MAGEA3, MAP3K14, MAPKAP1, MBD1, MCM3, MCTS1, MDK, MED17, MED22, MEIS3, MFSD1, MFSD11, MIB2, MICU2, MID2, MIMS2, MINDY3,
MKRN3, MLF2, MLH1, MLKL, MMP14, MOCS3, MOGAT1, MON2, MORC4, MORN1, MPPE1, MRE11, MRI1, MRM2, MROH6, MRPL23, MRPL54, MRRF, MSRB3, MT1E, MTA2, MTMR1, MTNAP1, MTUS1, MUC12,
MXD3, MXD4, MXRA7, MYBPHL, MYCBP2, MYCL, MZF1, N4BP2L2, NAIP, NAPEPLD, NAPRT, NATD1, NBPF15, NCAPD3, NCOA5, NDST2, NDUFB2, NELL2, NENF, NEO1, NEURL1, NHERF1, NHS, NME3, NMRK1,
NMT2, NOC3L, NOP53, NPEPL1, NRP1, NSUN5, NTNG2, NUDCD3, NUDT5, NUP42, NXN, OASL, OGA, OGT, OPHN1, OPTN, OR51B4, OR51B6, OS9, OSBPL3, OSER1, OTUD5, P3H2, P4HTM, PABIR1,
PABPC1L, PABPN1, PAFAH1B1, PAFAH1B2, PANX1, PAOX, PARP11, PARP12, PARP4, PARP9, PARVA, PAX9, PBX3, PCBD1, PCDHA2, PCDHA3, PCDHA7, PCDHB2, PCDHGA4, PCMTD2, PCSK7, PDCD11, PDF, PDZD7, PEX16,
PFKP, PGAP3, PHC2, PHF10, PHF23, PHKA1, PHKB, PHLDB2, PHYH, PI4K2B, PIGG, PIGT, PIGW, PIK3C2A, PIK3C3, PKHD1, PKN1, PKP1, PKP2, PLEKHG4B, PLEKHH1, PLEKHO2, PLGRKT, PLIN4, PLOD3,
PLP2, PLPP6, PMM2, PMP22, PMPCB, POGLUT1, POGLUT3, POLG2, POLL, POLR3D, POMGNT2, PORCN, PPFIBP1, PPFIBP2, PPIP5K1, PPM1L, PPP1R11, PPP2R1B, PPP2R5A, PPP2R5B, PPP6C, PRICKLE1, PRKAB2, PRKAR1B, PRMT2,
PRMT6, PROS1, PRPF18, PRPF38B, PRR3, PRRG4, PRSS16, PRSS51, PSMC4, PSMC5, PSME3, PSMG2, PSTPIP2, PTCD2, PTER, PTK6, PTPRE, PUF60, PUS3, PXMP4, PYGB, RAB12, RAB17, RAB18, RAB21,
RAB22A, RAB27A, RAB31, RAD51D, RAG1, RALGAPB, RANBP6, RASAL2, RBIS, RBM17, RBM19, RBM48, RBM5, RBM8A, RCAN1, RCBTB1, RCN1, RDX, REEP5, RER1, REXO2, RGS12, RGS6, RHOG, RIC1,
RIC8A, RIMKLB, RIMS2, RIN2, RIPK1, RMDN1, RNASEH1, RNASEH2C, RNF121, RNF128, RNF130, RNF25, RNMT, RP9, RPL17-C18orf32, RPP38, RPRD1B, RPS6KC1, RRAS2, RRP12, RRP15, RRP8, RSAD2, RSPRY1, RTN2,
RTN4RL2, RUFY2, RWDD3, S100A10, SACK1B, SACK1F, SAMD15, SAMD9, SAMHD1, SAP30L, SBDS, SCAND1, SCAND3, SCAPER, SCEL, SCMH1, SCN8A, SCO1, SDC4, SDHD, SDSL, SECISBP2, SEMA3A, SEMA3C, SEMA3E,
SENP7, SEPTIN11, SETD6, SF3B4, SFXN3, SGPL1, SH3BGRL, SH3KBP1, SHOC1, SHOX2, SIAE, SIGIRR, SLC25A16, SLC25A23, SLC25A24, SLC25A43, SLC25A46, SLC2A3, SLC30A9, SLC31A2, SLC35A2, SLC35A4, SLC35C1, SLC35E1, SLC35H1,
SLC37A2, SLC37A3, SLC38A5, SLC38A7, SLC38A9, SLC52A1, SLC68A1, SLC6A11, SLC7A6OS, SLC9A8, SLCO1B1, SLCO1B3, SLIT2, SMAD2, SMAP2, SMARCA1, SMARCA2, SMARCD3, SMIM10L1, SMIM14, SMIM26, SMIM7, SMYD2, SNAI2, SNRPD3,
SNRPN, SNX1, SNX12, SNX19, SNX29, SNX8, SP8, SPAM1, SPART, SPATS2L, SPG11, SPIN4, SPIRE1, SPMIP4, SPSB3, SRPRA, SRSF2, SRSF6, ST14, ST3GAL1, ST6GALNAC2, STARD3NL, STIM1, STMP1, STX11,
STX19, STXBP6, SULF2, SURF6, SYNGR1, TAB3, TACSTD2, TAF10, TASOR2, TASP1, TATDN3, TBC1D3D, TBCEL, TCEANC2, TCTA, TDP2, TEAD1, TECPR1, TFCP2L1, TGFB2, TGFBR2, TGIF2, TIMM10B, TIMM23B, TIRAP,
TJP1, TLE2, TLE5, TLL2, TLN2, TM4SF19, TM4SF4, TM7SF2, TM9SF1, TM9SF2, TMCC3, TMCO1, TMEM117, TMEM127, TMEM138, TMEM154, TMEM161B, TMEM178B, TMEM200B, TMEM209, TMEM222, TMEM223, TMEM243, TMEM255A, TMEM33,
TMEM67, TMEM80, TMEM9B, TMOD2, TMUB1, TMX4, TNFAIP1, TNFSF15, TNNT3, TOLLIP, TOMM70, TOR1B, TP53, TP53I3, TPH1, TRAK1, TRAM2, TRAPPC1, TRAPPC10, TRAPPC14, TRAPPC4, TRIM24, TRIM26, TRIM27, TRIM29,
TRIM39, TRIM44, TRIM52, TRIM6-TRIM34, TRIM7, TRMT13, TRMU, TRNT1, TRPM2, TSG101, TSPAN17, TSR1, TSTD2, TTC14, TTC17, TTR, TUBA1A, TUBGCP2, TUBGCP5, TUSC1, TWNK, UBE2G2, UBE4A, UBFD1, UBR7,
UBXN6, UBXN8, UHRF2, UMAD1, UNC50, UPF2, URGCP, URM1, USP21, USP43, USP47, USP5, UTP11, UTRN, VANGL1, VAV3, VPS11, VPS13B, VPS26B, VPS28, VPS36, VPS41, VPS45, VPS50, VPS53,
VTI1A, WAC, WARS2, WBP1, WBP1L, WDR13, WDR3, WDR37, WDR45, WDR72, WDR73, WDR77, WDR88, WDR91, WEE2, WLS, WWC1, XPNPEP1, XYLT1, YME1L1, YWHAB, ZBED5, ZBTB44, ZDHHC24, ZFP62,
ZFPM1, ZKSCAN2, ZKSCAN4, ZKSCAN7, ZKSCAN8, ZMAT3, ZMYND11, ZNF10, ZNF117, ZNF124, ZNF134, ZNF195, ZNF202, ZNF224, ZNF233, ZNF234, ZNF248, ZNF257, ZNF26, ZNF266, ZNF274, ZNF283, ZNF300, ZNF322, ZNF324,
ZNF33A, ZNF33B, ZNF343, ZNF362, ZNF37A, ZNF383, ZNF419, ZNF428, ZNF431, ZNF444, ZNF485, ZNF511, ZNF512, ZNF513, ZNF514, ZNF518A, ZNF540, ZNF544, ZNF549, ZNF562, ZNF580, ZNF585A, ZNF586, ZNF587B, ZNF623,
ZNF641, ZNF655, ZNF674, ZNF675, ZNF697, ZNF7, ZNF707, ZNF708, ZNF714, ZNF75A, ZNF772, ZNF773, ZNF780B, ZNF787, ZNF789, ZNF799, ZNF800, ZNF860, ZNF878, ZNF891, ZSCAN22, ZSCAN23, ZSCAN5A, ZSCAN9

Gene list: GSE229973 3 V 2 CISPLATIN HUMAN
Study: GSE229973
